Organism: Homo sapiens
Source: Enrichr library LINCS L1000 Chem Pert
Set type: genes differentially expressed after treatment with a drug or compound
Resource: https://clue.io/

Up-regulated or higher (27):
PLCE1, IPO7, ATP1B1, CEP76, KHDRBS3, PDE4DIP, CDC42EP4, HTR5A, OR10J1, BRD3OS, TM4SF1, WNT7A, ABCC5, AOX1, KRT4, RREB1, GYG2, MARS1, ITGA2, CPD, DYNC1LI2, WSB2, COMMD8, NPEPL1, TAPBPL,
AASS, REEP4

Down-regulated or lower (18):
FUBP1, CIB2, FAM163A, ZSCAN12, ZZEF1, PLEKHH3, BMP2K, ZYX, CCT8L2, ZSCAN16, ARFRP1, ACSBG1, CCL18, CGREF1, RECK, CD6, ZNF287, CALM1

Gene list: CPC005 MCF7 6H-ethinyl estradiol-10.0
